Ivermectin_NCI-H2030
Homo sapiens, Harmonizome dataset Tahoe Therapeutics Tahoe 100M Perturbation Atlas

Ivermectin perturbation in NCI-H2030 cell line (Tahoe Therapeutics)

Set type: drug perturbation
Association: gene-drug perturbation associations by differential expression of gene following drug perturbation
Measurement: gene expression by RNA-seq

Increased expression (100):
ERO1A, PDE4D, IGFBP3, SAMD4A, PITPNC1, ARIH1, IGF2, RBM39, DOCK4, USP34, ERRFI1, GRAMD1B, APP, AKAP12, TRIO, NFAT5, PYGL, FMNL2, COPA, UBASH3B, CCNL1, PLOD2, FNDC3B, UTRN, ROBO2,
AGAP1, SRGAP1, THSD4, PTK2, PTP4A1, WDR43, BTAF1, CSGALNACT1, DOCK5, PPP2R2A, VMP1, BIRC6, GLG1, SYNE2, HERC4, RICTOR, CMIP, TAF15, TRA2A, PPP2R5E, SETD5, PHLDB2, HLA-B, GBE1, SNX14,
SIPA1L1, ZFHX3, ASPH, NF1, RABGEF1, WWTR1, ARHGAP26, SPAG9, TTC3, RBPJ, P4HA1, KAT6B, PTPN12, PPP3CA, SF3B1, RAD51B, ARID2, RERE, BMPR2, EXT1, LPP, MACF1, KDM2A, UBR5, TFG,
RSRP1, MAML3, RBM25, USP36, CEP350, SEC31A, HNRNPH1, FGD6, NUMB, CNOT1, ARF4, MAP3K5, GOLGA4, TNFAIP8, DGKD, FOXP1, KMT2C, DIP2B, NEDD4L, HNRNPU, KCNQ5, BRD2, ALCAM, GPC6, ZEB1

Decreased expression (100):
- TMSB10 (thymosin beta 10)
- FTL (ferritin light chain)
- MT2A (metallothionein 2A)
- GAPDH (glyceraldehyde-3-phosphate dehydrogenase)
- HSP90AA1 (heat shock protein 90 alpha family class A member 1)
- RPL23 (ribosomal protein L23)
- RPL19 (ribosomal protein L19)
- FTH1 (ferritin heavy chain 1)
- RPLP1 (ribosomal protein lateral stalk subunit P1)
- VIM (vimentin)
- RPS27A (ribosomal protein S27a)
- RPS12 (ribosomal protein S12)
- RPS19 (ribosomal protein S19)
- PTMA (prothymosin alpha)
- RPL36 (ribosomal protein L36)
- S100A6 (S100 calcium binding protein A6)
- HSP90AB1 (heat shock protein 90 alpha family class B member 1)
- TXNRD1 (thioredoxin reductase 1)
- PFN1 (profilin 1)
- TFPI2 (tissue factor pathway inhibitor 2)
- RPS8 (ribosomal protein S8)
- UBC (ubiquitin C)
- FGB (fibrinogen beta chain)
- RPL8 (ribosomal protein L8)
- YBX1 (Y-box binding protein 1)
- RPL26 (ribosomal protein L26)
- HSP90B1 (heat shock protein 90 beta family member 1)
- RACK1 (receptor for activated C kinase 1)
- RPL30 (ribosomal protein L30)
- NQO1 (NAD(P)H quinone dehydrogenase 1)
- ATP5F1E (ATP synthase F1 subunit epsilon)
- RPL12 (ribosomal protein L12)
- RPS17 (ribosomal protein S17)
- RPS6 (ribosomal protein S6)
- RPS5 (ribosomal protein S5)
- RPS21 (ribosomal protein S21)
- S100A9 (S100 calcium binding protein A9)
- CXCL8 (C-X-C motif chemokine ligand 8)
- ITGB1 (integrin subunit beta 1)
- RPL37 (ribosomal protein L37)
- HMGB1 (high mobility group box 1)
- EEF1G (eukaryotic translation elongation factor 1 gamma)
- RPS3 (ribosomal protein S3)
- RPLP0 (ribosomal protein lateral stalk subunit P0)
- RPS20 (ribosomal protein S20)
- RPL18 (ribosomal protein L18)
- RPS29 (ribosomal protein S29)
- PM20D1 (peptidase M20 domain containing 1)
- LDHB (lactate dehydrogenase B)
- RPL28 (ribosomal protein L28)
- GNAS (GNAS complex locus)
- PFDN2 (prefoldin subunit 2)
- SERF2 (small EDRK-rich factor 2)
- RPS16 (ribosomal protein S16)
- IER3 (immediate early response 3)
- RPL4 (ribosomal protein L4)
- PSMA7 (proteasome 20S subunit alpha 7)
- TAGLN2 (transgelin 2)
- RPS25 (ribosomal protein S25)
- RPL17-C18orf32 (RPL17-C18orf32 readthrough)
- RPL35A (ribosomal protein L35a)
- RPS23 (ribosomal protein S23)
- RPL7 (ribosomal protein L7)
- RPS14 (ribosomal protein S14)
- RPL9 (ribosomal protein L9)
- RPL35 (ribosomal protein L35)
- RPS2 (ribosomal protein S2)
- MYL6 (myosin light chain 6)
- COX4I1 (cytochrome c oxidase subunit 4I1)
- PCBP2 (poly(rC) binding protein 2)
- GSTP1 (glutathione S-transferase pi 1)
- HSPA5 (heat shock protein family A (Hsp70) member 5)
- RPS11 (ribosomal protein S11)
- RPS27 (ribosomal protein S27)
- S100A10 (S100 calcium binding protein A10)
- RPLP2 (ribosomal protein lateral stalk subunit P2)
- CCT5 (chaperonin containing TCP1 subunit 5)
- LGALS1 (galectin 1)
- POTEF (POTE ankyrin domain family member F)
- SF3B6 (splicing factor 3b subunit 6)
- RPL37A (ribosomal protein L37a)
- IFITM3 (interferon induced transmembrane protein 3)
- MYL12B (myosin light chain 12B)
- HMGA1 (high mobility group AT-hook 1)
- FAU (FAU ubiquitin like and ribosomal protein S30 fusion)
- RPL5 (ribosomal protein L5)
- CALR (calreticulin)
- ROMO1 (reactive oxygen species modulator 1)
- RPL34 (ribosomal protein L34)
- AP2B1 (adaptor related protein complex 2 subunit beta 1)
- RPS15 (ribosomal protein S15)
- TUBB (tubulin beta class I)
- RPL36AL (ribosomal protein L36a like)
- HDGF (heparin binding growth factor)
- UQCRB (ubiquinol-cytochrome c reductase binding protein)
- RPL23A (ribosomal protein L23a)
- RPL11 (ribosomal protein L11)
- SRP14 (signal recognition particle 14)
- S100A11 (S100 calcium binding protein A11)
- SLC38A1 (solute carrier family 38 member 1)
